GSE210580_5_v_6_rag2_mouse
Mus musculus (genes given as human orthologs), Harmonizome dataset RummaGEO Gene Perturbation Signatures

microglia control pair cerebral cortex rag2 sex male vs opc ko pair cerebral cortex rag2 / sex male (RummaGEO, )

Study: GSE210580
Link: https://rummageo.com/term-search?q=GSE210580
Set type: gene perturbation
Association: gene-gene perturbation associations by differential expression of genes across RNA-seq samples from NCBI GEO
Measurement: gene expression by RNA-seq

Decreased expression (1127):
N4BP3, IL21R, ROCK2, IFRD1, SAMHD1, TAL1, PRR14, ICAM4, SLC39A4, P2RY12, APBB1IP, KCNK6, RPS6, MAFG, IFI30, MLXIPL, RAC2, NCF1, ABL2, TAP1, CDS1, ASB2, DNMT3A, SLC26A1, CPD,
ASPH, LMO2, SERPINE1, FLI1, AHNAK, REL, MAP3K14, TRIM47, FMNL3, HERPUD1, ZC3HAV1, SENP2, BCO2, TPP2, NCKAP1L, SLC37A2, CLEC7A, RHOG, RBPMS, ATF3, UCP2, CERK, CASP8, RUNX1, PRR33,
SLAMF1, PLEKHO2, SMCR8, FYB1, DNASE2, RGS10, RNH1, RAB8B, IRF4, SCAMP2, DDX21, C3AR1, TRPV2, RHOA, BRIP1, RASGEF1B, TICAM1, SRSF3, ACTR3, SMG1, PTCHD1, ACOX3, ITM2B, FNIP1, DEPDC7,
EDN1, TAPBP, SRSF5, RPSA, EHD4, DHRS3, PKNOX1, STK10, MEF2A, PSD4, ITGAM, SERINC3, TEC, ADAP2, LONRF3, RNASEL, EMP3, RAB7B, OTUD1, PDCD6IP, RGS2, CD244, NFE2L2, RENBP, NAB1,
SOCS3, INPP5D, RLIM, PTPN1, TWF2, ZMYND15, C1QB, PMAIP1, RPL21, CORO1B, CLN5, PIK3R6, ASTL, GSDMD, TLR6, CRYBB1, COL27A1, KLHL6, BASP1, CEBPB, MANF, TICAM2, GMIP, TNF, BAZ1A,
SLC2A5, HBEGF, EIF4A1, CLIC1, MAN2B1, BEST1, UNC93B1, SIPA1, ATP8A2, TAB2, SIRPA, GGTA1, CTSC, SDCBP, AVPR2, GLMP, CRTC2, TRH, TNIP3, BST2, RCBTB2, SLC40A1, SLC15A3, TM6SF1, SMAD7,
BATF, B3GNT2, ZEB2, NFKB1, DONSON, LCP1, RAP2C, IL6R, ATF4, ABCA9, SMAD3, EFHD2, TLR9, CSF3R, SQSTM1, TGFBR1, CFH, STAT6, HCLS1, STAT5A, FAM91A1, TREX1, HEMGN, CAMK1D, MFSD12,
NFKBIZ, PACC1, FMNL1, FHL3, LASP1, RPS24, CD80, PTPRO, CD86, SLC35F6, IER5, KCNK7, UBN1, VPS18, SLC5A11, IQGAP1, CD300A, GPR157, LACC1, SYNGR2, ACTB, ZFP36, VPS26A, LPXN, CD84,
RASAL3, C1QC, OTULINL, MAT2A, IL1A, UAP1L1, TNFAIP8, AFF4, HILPDA, LTB, SF1, RPS29, PALD1, SNX5, NAGPA, ADAM15, SYK, ICOSLG, PTAFR, CTSL, GRN, SERTAD1, ATP2B1, FGD2, ARHGAP22,
ITPR3, PPP4R2, SPATA13, NUP98, UBE2Z, ARL4C, PPM1N, PXN, SELENOP, ARHGAP9, STING1, ARHGAP45, ARPC2, PICALM, PTP4A2, TTC39B, MPG, WSB1, EPB41L2, TUBB6, FAM107B, GLRX, TLR7, ATOSB, ITGA5,
TNIP1, TGIF2, PPP1R10, MYO9B, ACBD3, PTPN6, CD83, IGF2BP2, GPR132, TCIRG1, MKNK1, HEXA, IFNAR2, RPS9, NIBAN1, OPHN1, SEC24A, SUN2, SELPLG, LRRK1, UTP3, PKN1, ITGA6, TGFBI, CAMKK2,
DOT1L, PRKCD, CTSZ, IFNAR1, PARP10, FTH1, PMP22, ETS2, ASGR2, ARHGAP25, ZNF217, PTGS1, ARPC4, CEBPG, RPL7A, NEURL3, NFKBID, TMOD3, PLEKHG2, NFKBIE, DIAPH2, CDC42, GAL3ST4, DDX6, G3BP1,
ABCD1, TFE3, B4GALT5, OLFML3, RELA, MTA2, HPS3, JUND, PABPC1, CLN8, WNK1, SF3B1, S100A8, ARHGEF1, TP53, ARAP1, DGKD, PLPBP, TNFAIP2, NPL, XBP1, MTDH, IFIH1, ECSCR, SH3BP2,
VMP1, CARD19, PCYT1A, RFFL, MYO1C, DUSP1, SLCO2B1, CD40, TXNIP, MAP3K11, JUP, FILIP1L, TACC1, ATG16L2, ELK3, ABCC3, ACAP2, PLAGL2, FRMD4B, MRC1, GLIPR1, SUSD6, CCL2, ARF6, SH3PXD2A,
TMSB4X, NFKBIB, CD164, SHC1, RAB3IL1, EVI2B, PAG1, RPLP0, NFAM1, TRIB1, FNIP2, ARL5C, SYNCRIP, PDCD1, LMNA, BRD2, EIF4G2, CLCF1, TRIM36, RPL14, RCAN1, FBRS, ZFHX3, TOR3A, ELF4,
SLC38A10, MMP13, ELOVL1, ARHGAP30, MKNK2, MYH9, DNM2, IL2RB, FCER1G, SLC7A8, SCARB2, DNAJC13, C1orf54, BIRC2, MYBPC3, HIVEP3, DUSP2, BCL6, ZNRF2, VASP, NEK6, PPFIA4, ARHGEF6, CFAP74, JUNB,
BMP2K, DYRK4, ARID3B, RAB7A, PIP4K2A, CACUL1, C1QA, PPRC1, YWHAZ, ARIH2, GFM2, IER3, TFEB, MMP10, GNG10, AKNA, AIF1, TET3, TAX1BP3, USP8, PLA2G15, TRPM2, CYB561A3, UPK1B, PLIN2,
CD14, CYTH1, RAPGEF5, ANKRD44, PAN3, HPGD, GAS2L3, RTN4RL1, FES, CFLAR, TTPAL, IRAK2, GMNN, PRPS1L1, RPS27A, SH3GLB1, PLXNB2, MVP, BTAF1, PLXNA4, CDKN1A, PLAU, MALT1, CYP4V2, KRAS,
TBC1D16, EEF1A1, ORAI2, LAMP2, CTTNBP2NL, CYFIP1, BANK1, SRGN, PRR5L, FOSL2, FOXP1, PGS1, STX11, PLEKHO1, HVCN1, RGL1, NHLRC3, SLC16A6, RRAD, GPX1, IL13RA1, PIM1, RBBP6, CHD4, RABGEF1,
ICAM1, FBXW11, MYC, RPTOR, POU2F2, CLTC, SLC38A12, IL2RG, PPP1R15A, LRCH1, PLCB2, TOX4, CALHM6, IFNB1, EPSTI1, RASGRP3, BTG2, CYRIB, DDX5, CAPZA2, HS6ST1, FHOD1, ANXA4, ADGRE1, DCLRE1C,
MTUS1, ATP6V1C1, IRF8, DAPP1, LPCAT2, MLLT6, RBPJ, LDLRAD4, IL1B, MIDEAS, TUBA1C, EIF3A, JAK3, THEMIS2, DNAJB13, MYD88, CAPZB, LAMP1, PMEPA1, FGR, ENG, CLIP2, PAK2, RPL10A, FAS,
TLR4, CORO1A, MAPKAPK2, NUAK2, IGSF6, FTL, GADD45B, BRI3, MCEMP1, C6orf62, SPPL2A, UBE2I, LARP4B, ADAM17, CHD1, DDX54, ADAM30, ARHGAP17, PTBP3, CSF2RB, CCDC86, TNFRSF12A, TPST2, GRIPAP1, RELB,
ID2, M6PR, BAG3, CSF1R, MGAT4A, ELL2, NAB2, CISH, CD53, SH3BGRL3, KDM6B, DENND4A, PLCG2, GCH1, CTSS, RGS1, IL10RB, OSM, CD180, SH3KBP1, TRAF5, ALOX5, RPS3, PSAP, IKZF1,
CEP85, ANXA3, GLA, P2RX4, LCP2, MTMR14, HNRNPF, TOR1AIP1, SPINT1, ELF1, GNA13, EIF5, IFNGR1, CD63, NIBAN2, VSIR, GUSB, KPNA4, ARHGEF2, ETV3, TIMP2, TREM2, ATP6V1A, N4BP1, HIVEP1,
DAGLB, CLTA, ZC3H12A, ARHGAP27, GSE1, SHISA5, JMJD1C, MYLIP, MYO1G, FNBP1, SLF2, RHOB, SLA, NOD1, ARF1, TMEM119, MGAT4B, LPL, RPL18A, EYA4, ADGRG1, PPP1R18, PRAG1, B4GALT1, LYN,
ZYX, TNFAIP3, ZRSR2, SBNO2, TNIP2, ADRB2, RETREG1, PIK3CG, JAK2, ANKRD13A, MBNL1, PFN1, TATDN2, PIK3AP1, RIOK3, CCR7, BCOR, KBTBD2, HLA-DOA, RAB20, SWAP70, FNDC7, CD74, BCL2L11, WDFY4,
DYRK2, NES, FHAD1, ARHGDIA, ATP7B, JDP2, CAPN3, OPTN, P2RY6, LSP1, GRAMD1A, SERPINF1, CAST, USP12, UBE2J1, C9orf72, C5AR1, CASS4, GRB2, PPP1R11, SLC4A7, SLC15A4, JAK1, TYK2, ST6GALNAC4,
RIN2, RILPL2, PNPLA7, SOWAHC, SNX8, CASC3, RPL23, DTX4, LIMD2, GPR183, ST3GAL6, LGALS3BP, RPLP2, FGD3, MEX3C, PDGFA, ZBTB7A, TRIB3, UBASH3B, SH2D3C, TENT5C, APOBEC3H, PACSIN2, SPTY2D1, OCSTAMP,
IVNS1ABP, RNF2, IK, NOTCH2, FERMT3, NADK, STXBP3, CD9, M1AP, CD33, RIPK3, ETS1, CLIC4, SLC3A2, NFYA, RAP1B, SCPEP1, DYRK1A, CTSB, ITSN2, SKIL, TGFB1, CTSA, SAV1, CSF1,
IL4R, DGLUCY, SH3TC1, RBM25, RBM3, MYO1E, TCN2, RASSF5, CEBPA, ZSWIM4, DENND4B, GNL3, NRROS, LY86, SLC11A1, LAPTM5, DOCK2, TPM3, SGPL1, CHD2, RPS6KA1, IFNGR2, HAPSTR1, CMTM6, KCTD12,
HLA-DQA1, LPIN2, DUSP5, NKG7, PLXDC2, UBE2F, SH2B3, VAV2, SSH2, KDM7A, VAV1, ST3GAL1, CYTH4, TBC1D22A, LITAF, BTG1, LY6E, HPGDS, PTPRJ, RPS3A, CREB1, ZBTB46, PRKAB1, MED11, ZNF221,
ZNF263, RRBP1, STK17B, TGFBR2, DERL1, EGR2, SLAMF8, MICAL1, NCOA3, AZIN1, NPNT, NUCLEOLIN, PLOD1, ARRB2, GNGT2, NRP1, RNF19B, H3-3B, RALB, CD82, TRAF3, CX3CR1, B2M, HMGA1, TMEM123,
WAS, SNX29, ARAP3, CTSH, ANKRD33B, ACTG1, ERO1B, SMAP2, HDLBP, ARMC7, P3H2, PWWP2B, SLC24A1, TNFRSF11A, HLA-DMA, AGMO, CDC37, SH3BP1, ANG, PLCL2, ATP6V1B2, PTPRC, EGR1, ITPRIPL2, ZC3H12C,
TMEM63A, RPL30, MAP2K3, PARP14, TRPM4, TPD52, CD34, TAGLN2, UBE2D3, HPS4, CAPZA1, TGM2, RHBDF2, RIN3, MAPKAPK3, PCBP1, TNFRSF1A, LRRFIP1, TLN1, PRMT2IP, NABP1, RPS25, IL12B, SPARC, ZNF703,
ACP2, LRRC3, MCL1, ATP6V0C, ARPC1B, MEFV, IRF9, TAGAP, RREB1, STBD1, LRCH4, RPS4X, RHOBTB1, NUAK1, IL17RA, WIPF1, PRPF38B, ZNF622, CDH23, IRGC, ANXA7, SKAP2, SNX20, CYBA, PADI2,
BAIAP2L1, TRPT1, RBBP8, TYROBP, RCSD1, DENND1C, PIK3R5, FLII, SRGAP2, FURIN, NDEL1, MYO7A, ELMO1, MS4A4A, ARHGDIB, ENTPD1, OLFM4, ACTR2, RAB11FIP1, MAP7D1, CDC42EP2, MTCL2, TSPAN33, DUSP3, APOB,
TNFRSF17, BIN1, BLNK, HCK, IRF5, TRA2B, HAVCR2, CSTB, TBC1D10A, RAB1A, TMEM132A, EDEM1, MFNG, PCNA, ZNF710, BCL2L1, GNS, GPR137B, TLR1, MEF2C, ILDR1, RBM47, HEATR5A, MILR1, RASA4,
DOCK8, NRP2, PFKFB3, MLPH, FRMD4A, RPL3, CD68, CNDP2, TMEM156, IKZF3, FZD5, RASSF4, WHRN, BLVRB, DIP2B, TXNRD1, TNFRSF1B, SDC4, CD52, CTLA4, PLEK, PRKCH, PATL1, ZFAND5, RPL10,
LTC4S, SPI1, MOB1A, CRLF3, CSRNP1, SLC25A25, ALAS1, RACK1, MSN, MAN1A1, PLEKHM2, SFT2D2, ABCB1, MYMK, ERBIN, WASF2, NKTR, TNFRSF13B, SMIM3, GOLM1, ERP29, ADCY7, SNAP23, TLR2, MAPK6,
PRDM1, ZNF516, MAFF, KLF6, IL10RA, ISYNA1, STXBP2, VPS37B, MAFB, PDGFB, TBXAS1, CYBB, FLCN, CTSD, TBC1D2B, NAA50, KLF10, FAU, AFP, FCRL2, STX6, NCF2, STK40, CHN2, USP25,
MTHFS, PROS1, NFKB2, SLC11A2, ALOX5AP, CD44, PLAUR, MAP3K8, ZNF592, CMTM7, APOBEC1, ETF1, STARD8, NINJ1, CCNL1, F11R, CXCL16, KCTD11, HEXB, MARCKSL1, RHOH, EEIG2, PDE3B, RPS20, CAP1,
PELI1, PARVG, PHYHD1, CREG1, PLXDC1, LGMN, STAB1, ARCN1, EHBP1L1, P2RY13, ITGB5, TMBIM1, PTBP1, MYO1B, FOSL1, GABARAP, DBNL, IL7R, TOR4A, CCRL2, GMFG, PLD4, TRAF1, COLGALT1, EVI2A,
RNASET2, CMKLR1, PRCP, LGALS9, GABPB1, FSCN1, RNASE4, TMCC3, GGCT, TUT7, NFKBIA, MYO18B, IL1R2, MOB3C, MYO1F, WDR26, COTL1, ITGB2, CDK12, IPO7, S100A9, PIEZO1, RAB11FIP5, SEMA4D, TGIF1,
N4BP2L1, ITPKC, PEG10, AIM2, ENO3, SLAMF7, ZNF385A, CFL1, PSMB8, NLRP3, SLC29A3, DDIT3, UBE2G2, NPC2, EAF1, KANSL1L, GCNT1, DOCK10, PLD1, AFF1, LAT2, PCF11, SLC16A10, HK2, ARPC5,
IFTAP, RAB43, EHD1, PRKX, PTGER4, GPR84, TTC7A, BCL3, ATF6, SLC7A7, VAMP8, DOCK4, SUSD3, PIK3CD, EEF2K, TOP1, DENR, SLC8B1, PTGS2, FPR1, FEZ2, RPLP1, SH2B2, BCL10, TANC2,
SLC29A1, LAG3
